RELB
Homo sapiens, Harmonizome dataset LINCS L1000 CMAP CRISPR Knockout Consensus Signatures

v-rel avian reticuloendotheliosis viral oncogene homolog B.  (NCBI Entrez Gene Database, 5971)

Link: https://ncbi.nlm.nih.gov/gene/5971
Set type: gene perturbation
Association: gene-gene associations by differential expression of gene A following perturbation of gene B
Measurement: gene expression by L1000 assay

Increased expression (249):
MAP7, SSBP2, PMP22, RPS4Y1, TPSAB1, ARHGAP29, STK26, GNA11, APOD, DYNLL1, AGAP1, EFNB2, AGR2, MAOA, TSPAN4, NOTCH2, FIS1, NOTCH2NLA, PPP3CA, KDM5D, PLAAT3, SERPING1, SKIC2, NEAT1, KMT5B,
SYNE1, MYB, ELN, KANK1, PCDH9, KANK2, MMP1, DOCK9, NUPR1, COMP, EML3, NNMT, AEBP1, IRS1, BASP1, LAMB2, GPNMB, LTBP2, NAV2, TRIO, ZBTB18, LUC7L3, MYO6, DDAH1, CPB1,
SPOCK1, HES1, PLA1A, AUTS2, NBPF10, SFRP4, PRKCZ, STK25, ADGRF5, RIN2, PCP4, MTCL1, TENT5A, ATP1B1, CCNG2, MYH11, INPP5A, ADCY9, SNRNP70, NXN, NFAT5, DCLK1, OSR2, PDGFRA, AZGP1,
RAMP1, TNK2, SH3BP4, DNMT1, ASPN, CCL19, GOLIM4, DEGS1, CBX6, CD163, PERP, KIAA0930, WASL, RRAGA, CBX1, RPS6KA5, PXDC1, ANKRD17, CLU, CCL21, TIMP3, CD320, CCNA2, ACSL3, SLC38A1,
MGLL, PPP1R14B, PHACTR2, PLXND1, SIDT2, SFTPB, PNN, CASP2, LIMCH1, COL16A1, MN1, NOTCH1, KCNS3, DSP, ABHD2, IFI6, PLCB3, TMEM131L, ADAMTS1, PHLDA2, TM4SF1, NAXD, REPIN1, ZZEF1, SLIT2,
SLC2A6, ACSL1, AKR7A2, MICALL1, EIF1AY, IRS2, DPYSL2, NUMA1, IGFBP6, DACH1, ZBTB16, MEIS1, PDE10A, OTUD3, SOX9, WDR19, CTSA, USP48, CYP1B1, MPRIP, BAZ2A, LSS, DXO, MYO5C, KIF5B,
CTBP2, RERE, SMARCC2, MAF, TXLNA, LAMA5, GOLGA8A, PILRB, LMNA, SMAD7, TDO2, SLC29A1, ZDHHC11, IGF2R, CLCN7, REG3A, ADARB1, SPEN, P4HTM, CTSZ, SLC35D1, UPF3A, HNRNPR, PAXIP1, PIK3R1,
ENPP1, GSE1, CAMKK2, RHOBTB3, RBPMS, GGT1, SDC3, PDGFC, BIK, USP22, HMGB3, PNISR, REV3L, PTPRD, FAM117A, CREB1, SQLE, HMGN3, KCND3, LRPAP1, TULP4, MTMR1, GUCY1A1, TRRAP, TNRC6B,
TOP2B, TIMM22, PLEC, CDC42EP3, SMARCA4, SETD5, CCL2, POSTN, FOXD1, PBX3, F13A1, HMOX1, RPRD2, MGP, CYFIP2, MOK, RNF115, CTSK, SFTPA2, MYC, FARP1, LRFN4, PAN2, ZMIZ1, PLXNB2,
ELAC2, SUSD6, GNG11, GADD45A, CCNL2, MAGED1, AKAP9, CCDC92, GALNT7, TNC, DUSP7, IRX5, TGM2, BBS1, EXPH5, DVL1, CLEC3B, TOX3, FBN2, DGS2, DPT, TBCD, CDK13, TPM1

Decreased expression (249):
CA2 FABP7 MAL DLK1 S100A7 GPR65 GUCY2C COPS7A DHRS2 KRT13 HBB GPM6B PDZK1IP1 GYPC S100P PI3 PLP1 AK4 PADI2 LY6D PEA15 PTPRZ1 SLC4A1 XIC SPINK5
PSAT1 NPTX2 LPAR6 PEG3 CCK RNASET2 SERPINB9 RGCC BANK1 EDNRB PRKCQ KLRB1 TNFSF10 CSTA TCEAL2 PAK1 CAMK2N1 LGALS13 TPM4 DOK5 NELL2 MYO1C ABCG2 ADAT1 EVI2A
SCNN1A ANXA1 SELL FCN1 DHRS9 SLC2A5 PDE4B MYBPC1 PPBP CHEK2 LTB CD200 HSPD1 SKAP2 HBD ATG5 ARID4A MT1F FOXG1 TARBP1 DHRS3 PHB2 CD40 CFI CARHSP1
ITGA6 NUDT21 TCN1 CLCA4 TMED9 ENO2 GIMAP4 SERPINA1 FCER1A CLDN10 S100A12 MAGT1 SST MRPL19 SLC35A5 LYZ IFI16 ETFB PLPBP GNLY STK17A CX3CR1 ASAP1 LTF DEFB1
RBM3 HSPA8 SPRR3 MDFIC GDI2 ARG1 SCGB2A1 RSL1D1 FCGBP PITPNC1 KLHL7 RNF167 NDN GPR171 AHSP CD74 LCN2 PIGP ALDH3B2 IL1R2 DAXX ERLIN2 MUC5AC PRMT1 HSDL2
YIPF5 CLTB ME2 KRT1 ALDH1A2 F3 P3H2 CTSS PITX1 ADORA2B MT1H ASH2L GPX1 TMEM38B CDH1 TCEA1 KLK8 SLPI CXCL8 TM6SF1 SLC2A3 C1orf54 CRABP1 F2RL1 SRPX2
MT1HL1 RGS10 PPP2R3C EIF5 KIF5C ALAS2 MNDA CLEC4A C7 GPC3 LST1 LY6H BAX ADPRM DAZAP2 TRMT2B SLC2A1 NPM1 TFF1 GAP43 CNN2 IL10RB PSAP OGFOD1 AMMECR1
MAP3K7CL SET GRAMD1C CCNG1 PMP2 ITK CSRP3 LMO2 DIRAS3 CASP1 PPIF EIF5A MMP12 RAD54B PTK2 HAUS4 DYRK4 HS2ST1 FXYD3 GABRP CD48 CPOX CLEC2D GOLT1B NKG7
PCSK1N PRKD3 LITAF ANXA6 RASGRP1 CASP10 FERMT1 HMBS ITM2C UQCRC2 CYTIP EIF3K GEMIN2 CDC14B IFITM1 GALNT6 CD53 CD59 CYRIA RADX AKR1B10 AQP3 KRT5 C3 CALML5
FGFR3 SYK LY96 CREB3L1 GNA13 RPS5 GATM RLN1 PRDX2 BIRC3 ATP6V1D OCRL ZNF204P RETREG1 TSPAN8 CD8A PLBD1 PITX3 GNAQ FRZB NQO2 GASK1B HILPDA VSNL1
